Gene set: LJP006 A549 24H-AS-605240-3.33
Species: Homo sapiens
Database: Enrichr library LINCS L1000 Chem Pert
Set type: genes differentially expressed after treatment with a drug or compound
Resource: https://clue.io/

Up-regulated or higher (56):
- SULT1C2 (sulfotransferase family 1C member 2)
- GSN (gelsolin)
- EFEMP1 (EGF-like fibulin extracellular matrix protein 1)
- WASF3 (WASP family member 3)
- DNAJC6 (DnaJ heat shock protein family (Hsp40) member C6)
- DMD (dystrophin)
- STC2 (stanniocalcin 2)
- IL32 (interleukin 32)
- SPINK2 (serine peptidase inhibitor Kazal type 2)
- TARP (TCR gamma alternate reading frame protein)
- PLPP3 (phospholipid phosphatase 3)
- SSX1 (SSX family member 1)
- ABCC6 (ATP binding cassette subfamily C member 6)
- SERPINE1 (serpin family E member 1)
- TMEM176B (transmembrane protein 176B)
- MTF2 (metal response element binding transcription factor 2)
- RHOBTB3 (Rho related BTB domain containing 3)
- CAPN3 (calpain 3)
- DDX3Y (DEAD-box helicase 3 Y-linked)
- NDRG1 (N-myc downstream regulated 1)
- CD99 (CD99 molecule (Xg blood group))
- PRAME (PRAME nuclear receptor transcriptional regulator)
- LEF1 (lymphoid enhancer binding factor 1)
- SATB1 (SATB homeobox 1)
- F13A1 (coagulation factor XIII A chain)
- SELENOP (selenoprotein P)
- EIF1AY (eukaryotic translation initiation factor 1A Y-linked)
- LCP1 (lymphocyte cytosolic protein 1)
- TSKU (tsukushi, small leucine rich proteoglycan)
- NUPR1 (nuclear protein 1, transcriptional regulator)
- DSP (desmoplakin)
- GLUL (glutamate-ammonia ligase)
- PHYH (phytanoyl-CoA 2-hydroxylase)
- NEAT1 (nuclear paraspeckle assembly transcript 1)
- ADAMTS1 (ADAM metallopeptidase with thrombospondin type 1 motif 1)
- COL4A1 (collagen type IV alpha 1 chain)
- PLTP (phospholipid transfer protein)
- SYNGR3 (synaptogyrin 3)
- SPON2 (spondin 2)
- ECI2 (enoyl-CoA delta isomerase 2)
- TMEM176A (transmembrane protein 176A)
- AOC1 (amine oxidase copper containing 1)
- KDM5D (lysine demethylase 5D)
- NNT (nicotinamide nucleotide transhydrogenase)
- TXNIP (thioredoxin interacting protein)
- CPM (carboxypeptidase M)
- IMPA2 (inositol monophosphatase 2)
- ENPP2 (ectonucleotide pyrophosphatase/phosphodiesterase 2)
- DDX17 (DEAD-box helicase 17)
- IFI27 (interferon alpha inducible protein 27)
- MEIS1 (Meis homeobox 1)
- SPTLC2 (serine palmitoyltransferase long chain base subunit 2)
- ADA (adenosine deaminase)
- ADRB2 (adrenoceptor beta 2)
- TCAF1 (TRPM8 channel associated factor 1)
- LMO4 (LIM domain only 4)

Down-regulated or lower (35):
ACAT2, BTG3, CCDC86, CCL20, CD44, CKLF, CRABP2, CTBP2, CXADR, CXCL14, CXCL8, CYCS, CYTL1, DUSP6, FOSL1, G3BP2, GLIPR1, ID1, LAPTM4B, LYPD1, MSLN, NR2F6, NSDHL, NUP93, PDE4C,
PEG10, PLN, PNO1, S100P, STK10, TFPI2, THAP11, TIAM1, TMX2, TXNDC9
